Organism: Homo sapiens
Source: Harmonizome dataset LINCS L1000 CMAP Signatures of Differentially Expressed Genes for Small Molecules
Set type: small molecule perturbation
Association: gene-small molecule associations by differential expression of gene following small molecule perturbation
Measurement: gene expression by L1000 assay

Increased expression (90):
HERPUD1 SAT1 FST SLC38A1 HSPA13 RNMT HSP90B1 HBEGF RIOK3 ARF4 KCNMA1 SARS1 PSAT1 STC2 CEBPG IARS1 TRIB3 TSC22D3 SEC24D PHGDH UFM1 GFPT1 SERP1 AKAP9 MS4A3
SLC7A7 MANF DNAJB9 S100A12 MS4A1 CD48 SRPRB NUPR1 PCK2 S100P CCND2 DDIT3 MAPKAPK5 FAM8A1 SHMT2 ATF3 FKBP11 ADAMDEC1 PMAIP1 DUSP6 YARS1 WIPI1 VEGFA LRRC59 CD55
ALOX5 ASNS 1060P11.3 IGLJ3 FBXO11 SLC7A11 SLC1A4 NFIL3 CRELD2 IGKV4-1 RGCC SDF2L1 DDIT4 ACBD3 XBP1 TBL2 CXCL13 AIM2 MZB1 PYCR1 MTHFD2 ZCCHC8 IGHM IGL RBCK1
WARS1 ATF4 IGKV3-20 CHIC2 KDELR3 MARS1 EPRS1 MYO5C CHI3L1 POU2AF1 MMP9 CARS1 EIF2AK3 DPH2 SQOR

Decreased expression (79):
- DNAJA1 (DnaJ heat shock protein family (Hsp40) member A1)
- TMEM164 (transmembrane protein 164)
- TGFBR2 (transforming growth factor beta receptor 2)
- MLLT11 (MLLT11 transcription factor 7 cofactor)
- ATP6V0E1 (ATPase H+ transporting V0 subunit e1)
- RHOB (ras homolog family member B)
- TFPI (tissue factor pathway inhibitor)
- CYP1B1 (cytochrome P450 family 1 subfamily B member 1)
- IGFBP5 (insulin like growth factor binding protein 5)
- HOXA5 (homeobox A5)
- TGFBI (transforming growth factor beta induced)
- APLP2 (amyloid beta precursor like protein 2)
- TGM2 (transglutaminase 2)
- LAMB1 (laminin subunit beta 1)
- ID2 (inhibitor of DNA binding 2)
- ALCAM (activated leukocyte cell adhesion molecule)
- GLIPR1 (GLI pathogenesis related 1)
- ATP1B1 (ATPase Na+/K+ transporting subunit beta 1)
- SFN (stratifin)
- SRPX2 (sushi repeat containing protein X-linked 2)
- SORD (sorbitol dehydrogenase)
- ENG (endoglin)
- GLCE (glucuronic acid epimerase)
- TUBB2A (tubulin beta 2A class IIa)
- GATM (glycine amidinotransferase)
- FLNA (filamin A)
- HMGN3 (high mobility group nucleosomal binding domain 3)
- NFIB (nuclear factor I B)
- SYNM (synemin)
- DNAJB1 (DnaJ heat shock protein family (Hsp40) member B1)
- ELK3 (ETS transcription factor ELK3)
- NFKBIA (NFKB inhibitor alpha)
- MXRA5 (matrix remodeling associated 5)
- FZD7 (frizzled class receptor 7)
- EID1 (EP300 interacting inhibitor of differentiation 1)
- AFF1 (ALF transcription elongation factor 1)
- CDC42 (cell division cycle 42)
- TSPAN8 (tetraspanin 8)
- TM9SF3 (transmembrane 9 superfamily member 3)
- TNFSF10 (TNF superfamily member 10)
- AKR1B10 (aldo-keto reductase family 1 member B10)
- HSPB8 (heat shock protein family B (small) member 8)
- HSPA1A (heat shock protein family A (Hsp70) member 1A)
- C1R (complement C1r)
- TUBB (tubulin beta class I)
- PALLD (palladin, cytoskeletal associated protein)
- SERPINB5 (serpin family B member 5)
- SUMO2 (small ubiquitin like modifier 2)
- TXNDC9 (thioredoxin domain containing 9)
- GOLM1 (golgi membrane protein 1)
- HSPA8 (heat shock protein family A (Hsp70) member 8)
- ID1 (inhibitor of DNA binding 1)
- HOXB7 (homeobox B7)
- DEGS1 (delta 4-desaturase, sphingolipid 1)
- COL4A5 (collagen type IV alpha 5 chain)
- YWHAB (tyrosine 3-monooxygenase/tryptophan 5-monooxygenase activation protein beta)
- SDC2 (syndecan 2)
- PRSS23 (serine protease 23)
- LTB (lymphotoxin beta)
- FABP5 (fatty acid binding protein 5)
- TUBB4B (tubulin beta 4B class IVb)
- S100A7 (S100 calcium binding protein A7)
- WNT5A (Wnt family member 5A)
- HOXC6 (homeobox C6)
- S100A2 (S100 calcium binding protein A2)
- ABLIM1 (actin binding LIM protein 1)
- TACSTD2 (tumor associated calcium signal transducer 2)
- ACTB (actin beta)
- CD59 (CD59 molecule (CD59 blood group))
- LOXL1 (lysyl oxidase like 1)
- ID3 (inhibitor of DNA binding 3)
- APOD (apolipoprotein D)
- BMERB1 (bMERB domain containing 1)
- CXCL14 (C-X-C motif chemokine ligand 14)
- IL32 (interleukin 32)
- F13A1 (coagulation factor XIII A chain)
- IGFBP6 (insulin like growth factor binding protein 6)
- HOXA10 (homeobox A10)
- IL1R1 (interleukin 1 receptor type 1)

Gene list: BRD-A17065207_Brefeldin A_HA1E_6.0_h_10.0_um
